Gene set: Loperamide (hydrochloride)_H4
Species: Homo sapiens
Database: Harmonizome dataset Tahoe Therapeutics Tahoe 100M Perturbation Atlas
Description: Loperamide (hydrochloride) perturbation in H4 cell line (Tahoe Therapeutics)
Set type: drug perturbation
Association: gene-drug perturbation associations by differential expression of gene following drug perturbation
Measurement: gene expression by RNA-seq

Increased expression (100):
- HSPA5 (heat shock protein family A (Hsp70) member 5)
- HSP90B1 (heat shock protein 90 beta family member 1)
- HSP90AB1 (heat shock protein 90 alpha family class B member 1)
- HILPDA (hypoxia inducible lipid droplet associated)
- CANX (calnexin)
- COL6A3 (collagen type VI alpha 3 chain)
- CXCL8 (C-X-C motif chemokine ligand 8)
- IGFBP3 (insulin like growth factor binding protein 3)
- FAM13A (family with sequence similarity 13 member A)
- AKAP12 (A-kinase anchoring protein 12)
- DST (dystonin)
- KCNMA1 (potassium calcium-activated channel subfamily M alpha 1)
- P4HA1 (prolyl 4-hydroxylase subunit alpha 1)
- NPM1 (nucleophosmin 1)
- PDIA3 (protein disulfide isomerase family A member 3)
- CADM1 (cell adhesion molecule 1)
- HYCC1 (hyccin PI4KA lipid kinase complex subunit 1)
- ERRFI1 (ERBB receptor feedback inhibitor 1)
- TRIO (trio Rho guanine nucleotide exchange factor)
- ATP13A3 (ATPase 13A3)
- HELZ (helicase with zinc finger)
- SPAG9 (sperm associated antigen 9)
- EGFR (epidermal growth factor receptor)
- HNRNPU (heterogeneous nuclear ribonucleoprotein U)
- MXI1 (MAX interactor 1, dimerization protein)
- PLOD2 (procollagen-lysine,2-oxoglutarate 5-dioxygenase 2)
- LCORL (ligand dependent nuclear receptor corepressor like)
- CALD1 (caldesmon 1)
- TRA2A (transformer 2 alpha homolog)
- ETS1 (ETS proto-oncogene 1, transcription factor)
- SEMA5A (semaphorin 5A)
- NUP58 (nucleoporin 58)
- KMT2C (lysine methyltransferase 2C)
- TIMP3 (TIMP metallopeptidase inhibitor 3)
- ERO1A (endoplasmic reticulum oxidoreductase 1 alpha)
- HSPA8 (heat shock protein family A (Hsp70) member 8)
- ZNF841 (zinc finger protein 841)
- INHBA (inhibin subunit beta A)
- TPM3 (tropomyosin 3)
- USP37 (ubiquitin specific peptidase 37)
- MIMS1 (mitochondrial inner membrane structural 1)
- TNKS (tankyrase)
- SEC24A (SEC24 homolog A, COPII component)
- MAP2K1 (mitogen-activated protein kinase kinase 1)
- ANKIB1 (ankyrin repeat and IBR domain containing 1)
- TTC3 (tetratricopeptide repeat domain 3)
- RBPJ (recombination signal binding protein for immunoglobulin kappa J region)
- RAB8B (RAB8B, member RAS oncogene family)
- ZC3HAV1 (zinc finger CCCH-type containing, antiviral 1)
- LMAN1 (lectin, mannose binding 1)
- TNIP1 (TNFAIP3 interacting protein 1)
- PDIA6 (protein disulfide isomerase family A member 6)
- PPP1R15A (protein phosphatase 1 regulatory subunit 15A)
- AFF4 (ALF transcription elongation factor 4)
- APP (amyloid beta precursor protein)
- GOLGA4 (golgin A4)
- HERC3 (HECT and RLD domain containing E3 ubiquitin protein ligase 3)
- COPA (coat protein complex I subunit alpha)
- HNRNPR (heterogeneous nuclear ribonucleoprotein R)
- SRP54 (signal recognition particle 54)
- CHD1 (chromodomain helicase DNA binding protein 1)
- CALM2 (calmodulin 2)
- GBE1 (1,4-alpha-glucan branching enzyme 1)
- RAI1 (retinoic acid induced 1)
- PHF3 (PHD finger protein 3)
- TMEM39A (transmembrane protein 39A)
- GRB10 (growth factor receptor bound protein 10)
- SAMD4A (sterile alpha motif domain containing 4A)
- SEC23A (SEC23 homolog A, COPII component)
- YEATS2 (YEATS domain containing 2)
- USP3 (ubiquitin specific peptidase 3)
- TNS3 (tensin 3)
- GFPT1 (glutamine--fructose-6-phosphate transaminase 1)
- SET (SET nuclear proto-oncogene)
- NFE2L1 (NFE2 like bZIP transcription factor 1)
- SLC2A3 (solute carrier family 2 member 3)
- ZNF292 (zinc finger protein 292)
- ESYT2 (extended synaptotagmin 2)
- MEF2A (myocyte enhancer factor 2A)
- KDM3A (lysine demethylase 3A)
- TMF1 (TATA element modulatory factor 1)
- PJA2 (praja ring finger ubiquitin ligase 2)
- OGA (O-GlcNAcase)
- DYRK1A (dual specificity tyrosine phosphorylation regulated kinase 1A)
- MMP12 (matrix metallopeptidase 12)
- ADAM17 (ADAM metallopeptidase domain 17)
- ASPH (aspartate beta-hydroxylase)
- MACF1 (microtubule actin crosslinking factor 1)
- PIK3C3 (phosphatidylinositol 3-kinase catalytic subunit type 3)
- MYO1B (myosin IB)
- SUCO (SUN domain containing ossification factor)
- RAB1A (RAB1A, member RAS oncogene family)
- HIVEP2 (HIVEP zinc finger 2)
- EIF2AK3 (eukaryotic translation initiation factor 2 alpha kinase 3)
- TMEM41B (transmembrane protein 41B)
- CCNY (cyclin Y)
- EIF3E (eukaryotic translation initiation factor 3 subunit E)
- CCDC47 (coiled-coil domain containing 47)
- SETD5 (SET domain containing 5)
- SFXN1 (sideroflexin 1)

Decreased expression (100):
- GAPDH (glyceraldehyde-3-phosphate dehydrogenase)
- FTL (ferritin light chain)
- MT2A (metallothionein 2A)
- TMSB10 (thymosin beta 10)
- NDRG1 (N-myc downstream regulated 1)
- EGR1 (early growth response 1)
- RPLP1 (ribosomal protein lateral stalk subunit P1)
- VIM (vimentin)
- LOC112694756 (uncharaterized LOC112694756)
- RPL28 (ribosomal protein L28)
- PKM (pyruvate kinase M1/2)
- RPL35A (ribosomal protein L35a)
- RPS6 (ribosomal protein S6)
- P4HB (prolyl 4-hydroxylase subunit beta)
- RPLP2 (ribosomal protein lateral stalk subunit P2)
- RPS8 (ribosomal protein S8)
- HLA-B (major histocompatibility complex, class I, B)
- ENO2 (enolase 2)
- RPS19 (ribosomal protein S19)
- SLC7A11 (solute carrier family 7 member 11)
- TXNRD1 (thioredoxin reductase 1)
- PHLDA1 (pleckstrin homology like domain family A member 1)
- ZBTB20 (zinc finger and BTB domain containing 20)
- RPS16 (ribosomal protein S16)
- VDAC1 (voltage dependent anion channel 1)
- RPL34 (ribosomal protein L34)
- RPS23 (ribosomal protein S23)
- TGFBI (transforming growth factor beta induced)
- CD44 (CD44 molecule (IN blood group))
- PABPC1 (poly(A) binding protein cytoplasmic 1)
- FTH1 (ferritin heavy chain 1)
- EIF1 (eukaryotic translation initiation factor 1)
- RPS11 (ribosomal protein S11)
- RPL13A (ribosomal protein L13a)
- TIMP1 (TIMP metallopeptidase inhibitor 1)
- ITGA2 (integrin subunit alpha 2)
- RPL36 (ribosomal protein L36)
- RPS13 (ribosomal protein S13)
- SLC38A2 (solute carrier family 38 member 2)
- RPL19 (ribosomal protein L19)
- RPL32 (ribosomal protein L32)
- MAP1B (microtubule associated protein 1B)
- RPL31 (ribosomal protein L31)
- POTEF (POTE ankyrin domain family member F)
- ATXN1 (ataxin 1)
- WWTR1 (WW domain containing transcription regulator 1)
- RPL23 (ribosomal protein L23)
- CYB5R3 (cytochrome b5 reductase 3)
- HMGA1 (high mobility group AT-hook 1)
- RPL37A (ribosomal protein L37a)
- PDE4D (phosphodiesterase 4D)
- RPL12 (ribosomal protein L12)
- MT1X (metallothionein 1X)
- ACTN4 (actinin alpha 4)
- IMMP2L (inner mitochondrial membrane peptidase subunit 2)
- LIMS1 (LIM zinc finger domain containing 1)
- RPL9 (ribosomal protein L9)
- EEF2 (eukaryotic translation elongation factor 2)
- RPL38 (ribosomal protein L38)
- RPS20 (ribosomal protein S20)
- RPL8 (ribosomal protein L8)
- RPL37 (ribosomal protein L37)
- PFN1 (profilin 1)
- KPNB1 (karyopherin subunit beta 1)
- SEC61G (SEC61 translocon subunit gamma)
- NPC1 (NPC intracellular cholesterol transporter 1)
- GLIS3 (GLIS family zinc finger 3)
- TXNIP (thioredoxin interacting protein)
- TUBA1B (tubulin alpha 1b)
- FOSL1 (FOS like 1, AP-1 transcription factor subunit)
- LMNA (lamin A/C)
- BRD2 (bromodomain containing 2)
- BPTF (bromodomain PHD finger transcription factor)
- RPS14 (ribosomal protein S14)
- KTN1 (kinectin 1)
- RPS21 (ribosomal protein S21)
- SMYD3 (SET and MYND domain containing 3)
- FN1 (fibronectin 1)
- HLA-C (major histocompatibility complex, class I, C)
- ATP5F1B (ATP synthase F1 subunit beta)
- RRBP1 (ribosome binding protein 1)
- EXOC6B (exocyst complex component 6B)
- CD99 (CD99 molecule (Xg blood group))
- RPS5 (ribosomal protein S5)
- RPS4X (ribosomal protein S4 X-linked)
- ACTG1 (actin gamma 1)
- GLCCI1 (glucocorticoid induced 1)
- RPS10 (ribosomal protein S10)
- HLA-A (major histocompatibility complex, class I, A)
- DEK (DEK proto-oncogene)
- MCL1 (MCL1 apoptosis regulator, BCL2 family member)
- SMC4 (structural maintenance of chromosomes 4)
- SIPA1L1 (signal induced proliferation associated 1 like 1)
- COXFA4 (cytochrome c oxidase associated subunit FA4)
- RNF216 (ring finger protein 216)
- SLC7A5 (solute carrier family 7 member 5)
- ATN1 (atrophin 1)
- HSP90AA1 (heat shock protein 90 alpha family class A member 1)
- RTN4 (reticulon 4)
- STC1 (stanniocalcin 1)
